Set: ETS1
Organism: Homo sapiens
Source: Harmonizome dataset CM4AI KOLF21J CRISPRi Gene Perturbation Atlas
Set type: gene perturbation
Association: gene-gene perturbation associations by differential expression of gene A following perturbation of gene B
Measurement: gene expression by RNA-seq
v-ets avian erythroblastosis virus E26 oncogene homolog 1. This gene encodes a member of the ETS family of transcription factors, which are defined by the presence of a conserved ETS DNA-binding domain that recognizes the core consensus DNA sequence GGAA/T in target genes. These proteins function either as transcriptional activators or repressors of numerous genes, and are involved in stem cell development, cell senescence and death, and tumorigenesis. Alternatively spliced transcript variants encoding different isoforms have been described for this gene.[provided by RefSeq, Jul 2011] (NCBI Entrez Gene Database, 2113)

Increased expression (197):
PRG2 OSGIN1 TOMM20L TNFSF15 FFAR4 KCNJ1 PAX4 ARHGAP36 TUBB1 PDYN CD163 CD6 INHBB CARD18 SLC5A1 FAM180A OR52A5 CELF6 OR51A7 ASPA GIMAP4 NWD2 TMEM132C SPAG6 SMCO2
SMCO3 EBI3 NR2F2 ZC2HC1B GAD2 JCHAIN ZNF556 RPUSD1 OR2AJ1 OCM2 CD68 OC90 NAA11 B3GNT6 SIX2 KNDC1 GJA3 MGAT4D RD3 SPATA31C2 SMPX OR1C1 MIOX FAM90A20 ABCA9
AVPR1A SEPTIN14 NOTCH2NLB CIMAP1D H2BK1 LOC124903233 TMEM238L H2BC3 ALPG FYB1 SYT15 TUBA4B TNFRSF18 CLDN9 C4orf17 GGT5 OR5H2 TALDO1 HNF4A SBK3 DSG1 ANXA13 ASIC3 ABHD15 VCX3A
ATP2B3 TBX5 AWAT2 NHLRC1 NAAA CIMIP2A DGCR6 FNDC8 FNDC9 DACT3 VAX2 NPBWR1 P2RX2 OR9Q1 KLK11 EPGN FAM135B OR13A1 TRIM29 PTGDS ANKRD33 LRRC46 KRTAP5-10 TEX19 TPSG1
WFDC8 ADAM2 CALHM1 IL36R FATE1 ULK2 SHISA8 EDN1 RGS13 TCEA3 EVPLL LMOD2 TEKT2 ALOX5AP POTEF TEX36 ALLC PSG3 LARP1B TGM5 EFCC1 UMOD SLC25A31 ADGRL3 CDCP2
CXorf58 UCHL3 TEX26 ASCL5 ICAM2 RBBP8NL CLCNKA SMIM17 MT1A MORN5 SIGLEC11 FGF10 INSM1 CLPSL1 IBSP GCM1 PGR CDH26 LRRC31 PHEX SYTL1 TTK KLK8 NRG3 IL32
IBA57 TMEM70 TRIP6 WDSUB1 SEPTIN2 ARHGAP15 CCDC83 ANGPTL4 DAW1 GRK4 COLEC12 TRPV1 PES1 FLNC RPL39L ZBED4 DNAAF6 FAM185A LINGO2 SLC45A3 RFTN1 DCP1B MRGPRF CLU PKD1L3
DNAJB2 GPR176 LZTR1 SF3B3 HACL1 MSS51 HDAC9 HSP90AB1 COTL1 KLF15 LCTL ISCA1 RAP2A DOCK5 FLII NSUN2 NOTCH3 DCXR CACNB2 RALGAPA2 ZNF223 TSFM

Decreased expression (117):
- ELF4 (E74 like ETS transcription factor 4)
- ANK3 (ankyrin 3)
- ZNF572 (zinc finger protein 572)
- EXOC3L1 (exocyst complex component 3 like 1)
- ETS1 (ETS proto-oncogene 1, transcription factor)
- ARMCX2 (armadillo repeat containing X-linked 2)
- C5AR2 (complement C5a receptor 2)
- PRAM1 (PML-RARA regulated adaptor molecule 1)
- MOSPD2 (motile sperm domain containing 2)
- CCL25 (C-C motif chemokine ligand 25)
- MR1 (major histocompatibility complex, class I-related)
- TUBB (tubulin beta class I)
- ULBP3 (UL16 binding protein 3)
- NR1I3 (nuclear receptor subfamily 1 group I member 3)
- NLRP10 (NLR family pyrin domain containing 10)
- ARPC1B (actin related protein 2/3 complex subunit 1B)
- CD164 (CD164 molecule)
- CD160 (CD160 molecule)
- SSTR1 (somatostatin receptor 1)
- PDZD9 (PDZ domain containing 9)
- UCP3 (uncoupling protein 3)
- ASB18 (ankyrin repeat and SOCS box containing 18)
- GLYCTK (glycerate kinase)
- ROBO2 (roundabout guidance receptor 2)
- GJA4 (gap junction protein alpha 4)
- RPL35 (ribosomal protein L35)
- ADGRA2 (adhesion G protein-coupled receptor A2)
- ETNPPL (ethanolamine-phosphate phospho-lyase)
- TEKT5 (tektin 5)
- LHX8 (LIM homeobox 8)
- P2RY6 (pyrimidinergic receptor P2Y6)
- OR4D1 (olfactory receptor family 4 subfamily D member 1)
- CA5A (carbonic anhydrase 5A)
- CHI3L2 (chitinase 3 like 2)
- GSTT2B (glutathione S-transferase theta 2B)
- IRAG2 (inositol 1,4,5-triphosphate receptor associated 2)
- OCIAD2 (OCIA domain containing 2)
- BCL3 (BCL3 transcription coactivator)
- CD52 (CD52 molecule)
- C10orf105 (chromosome 10 open reading frame 105)
- RAG1 (recombination activating 1)
- DEFB131B (defensin beta 131B)
- ITGAL (integrin subunit alpha L)
- CPNE8-AS1 (CPNE8 antisense RNA 1)
- CTNND1 (catenin delta 1)
- TMEM106C (transmembrane protein 106C)
- DCUN1D3 (defective in cullin neddylation 1 domain containing 3)
- TMBIM6 (transmembrane BAX inhibitor motif containing 6)
- NR6A1 (nuclear receptor subfamily 6 group A member 1)
- SUGP2 (SURP and G-patch domain containing 2)
- PITPNM3 (PITPNM family member 3)
- ERCC8 (ERCC excision repair 8, CSA ubiquitin ligase complex subunit)
- MRPL51 (mitochondrial ribosomal protein L51)
- PWWP2B (PWWP domain containing 2B)
- ZNF90 (zinc finger protein 90)
- PCDHA11 (protocadherin alpha 11)
- LKAAEAR1 (LKAAEAR motif containing 1)
- ENOPH1 (enolase-phosphatase 1)
- ABHD5 (abhydrolase domain containing 5, lysophosphatidic acid acyltransferase)
- TPR (translocated promoter region, nuclear basket protein)
- GEMIN8 (gem nuclear organelle associated protein 8)
- ITPR2 (inositol 1,4,5-trisphosphate receptor type 2)
- ZNF821 (zinc finger protein 821)
- ZIC2 (Zic family zinc finger 2)
- CALD1 (caldesmon 1)
- CDC14A (cell division cycle 14A)
- LIAT1 (ligand of ATE1)
- HINT1 (histidine triad nucleotide binding protein 1)
- H4C3 (H4 clustered histone 3)
- RAB27B (RAB27B, member RAS oncogene family)
- PBLD (phenazine biosynthesis like protein domain containing)
- PFN1 (profilin 1)
- PSEN2 (presenilin 2)
- COMT (catechol-O-methyltransferase)
- RPS25 (ribosomal protein S25)
- FCGR2A (Fc gamma receptor IIa)
- TOMM40 (translocase of outer mitochondrial membrane 40)
- TNNI3K (TNNI3 interacting kinase)
- VANGL2 (VANGL planar cell polarity protein 2)
- H2AZ1 (H2A.Z variant histone 1)
- DSTN (destrin, actin depolymerizing factor)
- GGA2 (golgi associated, gamma adaptin ear containing, ARF binding protein 2)
- RPL30 (ribosomal protein L30)
- STC1 (stanniocalcin 1)
- ZNF655 (zinc finger protein 655)
- SH3GL1 (SH3 domain containing GRB2 like 1, endophilin A2)
- PDZD8 (PDZ domain containing 8)
- MAK (male germ cell associated kinase)
- AURKA (aurora kinase A)
- TAGLN (transgelin)
- MAN2C1 (mannosidase alpha class 2C member 1)
- BDH2 (3-hydroxybutyrate dehydrogenase 2)
- RPL22 (ribosomal protein L22)
- LPL (lipoprotein lipase)
- ZSCAN32 (zinc finger and SCAN domain containing 32)
- ACY1 (aminoacylase 1)
- PRDX4 (peroxiredoxin 4)
- BAIAP3 (BAI1 associated protein 3)
- CCT7 (chaperonin containing TCP1 subunit 7)
- GOLM1 (golgi membrane protein 1)
- FRA10AC1 (FRA10A associated CGG repeat 1)
- HDIP1 (HDAC and MIER1 interacting protein 1)
- BEX5 (brain expressed X-linked 5)
- RBMS3 (RNA binding motif single stranded interacting protein 3)
- MRPS6 (mitochondrial ribosomal protein S6)
- SURF6 (surfeit 6)
- WAPL (WAPL cohesin release factor)
- DCAF12L1 (DDB1 and CUL4 associated factor 12 like 1)
- CUBN (cubilin)
- KIF3A (kinesin family member 3A)
- ZNF837 (zinc finger protein 837)
- OR2AG2 (olfactory receptor family 2 subfamily AG member 2)
- ACYP1 (acylphosphatase 1)
- PPM1A (protein phosphatase, Mg2+/Mn2+ dependent 1A)
- PIK3R2 (phosphoinositide-3-kinase regulatory subunit 2)
- COMMD2 (COMM domain containing 2)
- ATP5MC2 (ATP synthase membrane subunit c locus 2)
